Organism: Homo sapiens
Source: Harmonizome dataset LINCS L1000 CMAP Signatures of Differentially Expressed Genes for Small Molecules
Set type: small molecule perturbation
Association: gene-small molecule associations by differential expression of gene following small molecule perturbation
Measurement: gene expression by L1000 assay

Increased expression (28):
1060P11.3, GLRX, RTN1, CDKN2A, DKK1, NELL2, CRISP3, PHLDA1, CD36, FAIM, CDC20, F5, STX1A, PNMA2, CPVL, TIAM1, LPIN1, STEAP3, REG1A, PRSS2, PRKCA, ARL4C, ETV1, SELENOP, MAP3K5,
CYP3A5, LAPTM4B, TM4SF1

Decreased expression (48):
- CXCL10 (C-X-C motif chemokine ligand 10)
- EGR3 (early growth response 3)
- IGL (immunoglobulin lambda locus)
- MT1M (metallothionein 1M)
- PLCB4 (phospholipase C beta 4)
- TCIM (transcriptional and immune response regulator)
- THBS1 (thrombospondin 1)
- JCHAIN (joining chain of multimeric IgA and IgM)
- NEDD9 (neural precursor cell expressed, developmentally down-regulated 9)
- COL14A1 (collagen type XIV alpha 1 chain)
- GDF15 (growth differentiation factor 15)
- IER3 (immediate early response 3)
- CCL2 (C-C motif chemokine ligand 2)
- AKAP12 (A-kinase anchoring protein 12)
- MATN2 (matrilin 2)
- NXN (nucleoredoxin)
- ADGRG1 (adhesion G protein-coupled receptor G1)
- APOD (apolipoprotein D)
- PPP1R15A (protein phosphatase 1 regulatory subunit 15A)
- TMSB15A (thymosin beta 15A)
- ACKR3 (atypical chemokine receptor 3)
- ESR1 (estrogen receptor 1)
- IGFBP3 (insulin like growth factor binding protein 3)
- ICAM1 (intercellular adhesion molecule 1)
- SCGB1D2 (secretoglobin family 1D member 2)
- MCAM (melanoma cell adhesion molecule)
- EDN1 (endothelin 1)
- NR4A1 (nuclear receptor subfamily 4 group A member 1)
- EGF (epidermal growth factor)
- SOD2 (superoxide dismutase 2)
- TNFSF10 (TNF superfamily member 10)
- CX3CL1 (C-X3-C motif chemokine ligand 1)
- GNLY (granulysin)
- EGR1 (early growth response 1)
- GATA2 (GATA binding protein 2)
- CHRDL1 (chordin like 1)
- FOSB (FosB proto-oncogene, AP-1 transcription factor subunit)
- TNC (tenascin C)
- IL32 (interleukin 32)
- CRK (CRK proto-oncogene, adaptor protein)
- CXCL9 (C-X-C motif chemokine ligand 9)
- ATF3 (activating transcription factor 3)
- KRT17 (keratin 17)
- JUNB (JunB proto-oncogene, AP-1 transcription factor subunit)
- IGKC (immunoglobulin kappa constant)
- NPR3 (natriuretic peptide receptor 3)
- FGFR2 (fibroblast growth factor receptor 2)
- GADD45B (growth arrest and DNA damage inducible beta)

Set: BRD-K24496482_SB590885_HA1E_24_h_1.11_um
